Organism: Homo sapiens
Source: Harmonizome dataset CM4AI KOLF21J CRISPRi Gene Perturbation Atlas
Set type: gene perturbation
Association: gene-gene perturbation associations by differential expression of gene A following perturbation of gene B
Measurement: gene expression by RNA-seq

Increased expression (197):
CYP3A43 OR5V1 LGI3 TRIM42 TRIM74 REN KCNRG ADAD2 TNFSF18 SLC30A2 PAX6 GJA10 C8orf48 AFM DDN ABHD16B CELA3B TMEM176A MISP LRRC63 LGALS2 ADRA1B TGM3 TGM4 BANF2
AOC1 LKAAEAR1 STK32C PITX3 KRTAP13-4 SMCO1 EMCN TAS2R1 SLC10A5 EVPL TNFSF4 KLLN GALR3 SPAM1 CD14 TRH GDF9 GATA5 SPATA22 SMPX SPEM1 YIPF7 C3AR1 GBP6 HAO2
DEFB108B CCN3 TBXT DIPK2B MAJIN SEPTIN12 CLEC20A MUCL3 SAA1 GJD2 NPFF OR52H1 SCGN ZNF503 DNAJC5G RNF17 SPMIP9 SLC22A14 RGS9BP ELAVL4 OR2A1 FOXD1 C1orf87 UROC1 TLR8
SLAMF1 GLP2R MYOC REELD1 TMEM156 CT55 APBB1IP PEBP1 PAGE4 SLC6A12 SLC11A1 F2RL2 GOLGA6D WFDC1 KLF1 CPSF4L CRYBB3 FATE1 EDN3 PCDHGA3 KCNK3 FNDC8 WNT7B WNT7A IFITM5
DRC1 LMX1B ADAM18 LAMB4 TSPAN19 IGIP MYADML2 NKX6-1 CCNI2 PLCD4 NR5A1 SPHKAP AGAP2 SAMD7 VWA7 COX7B2 A3GALT2 APOH USP17L7 PRR15L NUTM2D FGF10 APOL6 GLT6D1 LGALS13
TCF21 ACSM5 SNTN POTEJ MAEL DNAJC22 NPAS4 CLCNKA MT1A HHIPL2 NGB TSKS ACKR2 EPX ICAM4 POU5F2 SLC1A2 GRINA HOMEZ SULT1A1 PRSS8 PYCR1 MCM10 COX8A SLC16A12
DPEP1 FCHO1 PNN EMC8 IFNGR2 KCTD8 KAT2B KIF1C TNFSF13B C2CD4B CPLX1 MIA3 MCF2L EVI2A MNS1 TOR3A ADORA1 HMGN3 METAP2 S100A11 APPL1 ACSBG1 PER3 FZR1 STMN1
LIMA1 PNPLA2 LRRCC1 RBM27 TMSB4X ATG4A RAB9B FAM50A OMA1 FBXL6 KCND2 PSMA5 SYT2 PWWP3B PEG10 EBP LDB2 TCEAL8 TMEM33 TRMT13 SLC25A3 NDUFB1

Decreased expression (95):
- IKBKB (inhibitor of nuclear factor kappa B kinase subunit beta)
- UBE3A (ubiquitin protein ligase E3A)
- TGFBR3 (transforming growth factor beta receptor 3)
- TMIE (transmembrane inner ear)
- ABTB1 (ankyrin repeat and BTB domain containing 1)
- SCGB2B2 (secretoglobin family 2B member 2)
- TAS2R30 (taste 2 receptor member 30)
- STRIP2 (striatin interacting protein 2)
- GHRL (ghrelin and obestatin prepropeptide)
- PCSK4 (proprotein convertase subtilisin/kexin type 4)
- CPXM1 (carboxypeptidase X, M14 family member 1)
- SLCO4C1 (solute carrier organic anion transporter family member 4C1)
- SP6 (Sp6 transcription factor)
- GJA9 (gap junction protein alpha 9)
- MUC20 (mucin 20, cell surface associated)
- SERTM1 (serine rich and transmembrane domain containing 1)
- TSG101 (tumor susceptibility 101)
- MUC6 (mucin 6, oligomeric mucus/gel-forming (gene/pseudogene))
- FAM221B (family with sequence similarity 221 member B)
- ALPK2 (alpha kinase 2)
- PEAR1 (platelet endothelial aggregation receptor 1)
- ZNF845 (zinc finger protein 845)
- CFAP299 (cilia and flagella associated protein 299)
- AJM1 (apical junction component 1 homolog)
- GPX2 (glutathione peroxidase 2)
- PNLIPRP2 (pancreatic lipase related protein 2 (gene/pseudogene))
- ZNF222 (zinc finger protein 222)
- TAF9B (TATA-box binding protein associated factor 9b)
- TRPA1 (transient receptor potential cation channel subfamily A member 1)
- COG6 (component of oligomeric golgi complex 6)
- MYH15 (myosin heavy chain 15)
- ANXA13 (annexin A13)
- ACTA1 (actin alpha 1, skeletal muscle)
- THPO (thrombopoietin)
- TLE6 (TLE family member 6, subcortical maternal complex member)
- CIROZ (ciliated left-right organizer protein containing ZP-N domains)
- SPAG6 (sperm associated antigen 6)
- CAMK2A (calcium/calmodulin dependent protein kinase II alpha)
- MAMDC4 (MAM domain containing 4)
- FCRLB (Fc receptor like B)
- SMTNL1 (smoothelin like 1)
- KLHDC8A (kelch domain containing 8A)
- C2CD4D (C2 calcium dependent domain containing 4D)
- DAW1 (dynein assembly factor with WD repeats 1)
- LCP2 (lymphocyte cytosolic protein 2)
- C17orf78 (chromosome 17 open reading frame 78)
- MEPE (matrix extracellular phosphoglycoprotein)
- SLC7A11 (solute carrier family 7 member 11)
- BRINP3 (BMP/retinoic acid inducible neural specific 3)
- ZMYM5 (zinc finger MYM-type containing 5)
- TRIP10 (thyroid hormone receptor interactor 10)
- HRH3 (histamine receptor H3)
- CSMD2 (CUB and Sushi multiple domains 2)
- ELF2 (E74 like ETS transcription factor 2)
- MGST2 (microsomal glutathione S-transferase 2)
- BORA (BORA aurora kinase A activator)
- ZNF626 (zinc finger protein 626)
- POLR1A (RNA polymerase I subunit A)
- DGAT2 (diacylglycerol O-acyltransferase 2)
- EPHA5 (EPH receptor A5)
- NPIPB15 (nuclear pore complex interacting protein family member B15)
- SLA (Src like adaptor)
- PCDHB4 (protocadherin beta 4)
- NR1D1 (nuclear receptor subfamily 1 group D member 1)
- SIX1 (SIX homeobox 1)
- SLC27A4 (solute carrier family 27 member 4)
- PYM1 (PYM1 exon junction complex associated factor)
- PSPC1 (paraspeckle component 1)
- LHX4 (LIM homeobox 4)
- COL23A1 (collagen type XXIII alpha 1 chain)
- CORO7 (coronin 7)
- RFXANK (regulatory factor X associated ankyrin containing protein)
- ZNF324 (zinc finger protein 324)
- MTM1 (myotubularin 1)
- BHMT (betaine--homocysteine S-methyltransferase)
- SDS (serine dehydratase)
- NOB1 (NIN1 (RPN12) binding protein 1 homolog)
- TMEM60 (transmembrane protein 60)
- CGN (cingulin)
- BTN3A2 (butyrophilin subfamily 3 member A2)
- PLXNA2 (plexin A2)
- SLC26A8 (solute carrier family 26 member 8)
- NR2E3 (nuclear receptor subfamily 2 group E member 3)
- ZC3H4 (zinc finger CCCH-type containing 4)
- NCK1 (NCK adaptor protein 1)
- PCSK7 (proprotein convertase subtilisin/kexin type 7)
- PRKAR1B (protein kinase cAMP-dependent type I regulatory subunit beta)
- TMEM170B (transmembrane protein 170B)
- MGAT1 (alpha-1,3-mannosyl-glycoprotein 2-beta-N-acetylglucosaminyltransferase)
- PIERCE1 (piercer of microtubule wall 1)
- PRTFDC1 (phosphoribosyl transferase domain containing 1)
- SYN2 (synapsin II)
- CASKIN1 (CASK interacting protein 1)
- ZNF800 (zinc finger protein 800)
- THAP11 (THAP domain containing 11)

Set: RASSF7
Ras association (RalGDS/AF-6) domain family (N-terminal) member 7.  (NCBI Entrez Gene Database, 8045)
